Set: CPC006 LOVO 6H-parthenolide-10.0
Species: Homo sapiens
Database: Enrichr library LINCS L1000 Chem Pert
Set type: genes differentially expressed after treatment with a drug or compound
Resource: https://clue.io/

Up-regulated or higher (94):
ETHE1, B9D2, AMZ2, MARS1, STIMATE, LYRM1, SH3BP5, HSPH1, CNOT6, EAF2, B3GALT1, PHGDH, CCHCR1, DNAJC9, AHNAK, CCNA2, ABCB6, CHD5, LSM14A, RENBP, FN1, ALDH18A1, BSPRY, ASRGL1, EGOT,
ETV2, IFNA2, HBB, PTK2B, ADCY2, BCR, KIF5C, CRIPT, C5, NREP, ANKRD12, TG, TCERG1, STXBP2, INF2, CEP72, IGF2R, ALDOB, ADH5, HLTF, PYGL, ZNF586, CDHR1, GAS2, CLN3,
ATP8A1, HEBP1, CHRNA5, HEMK1, CXCL10, INTS3, MAIP1, ERGIC3, ERLIN1, RSU1, DNAI2, GPR22, GPC1, PTPN22, RBM15B, ATP8B4, POLD4, ARHGEF16, OGT, SYNGR3, CAP2, EP300, KCNMA1, ADGRE5, HAX1,
CD84, DICER1, ZNF329, DBH, ANK1, CD81, PAX8, HLF, HSP90B1, MSX1, REEP5, ERBIN, BNC2, DDX3X, IGHM, TERF2IP, CCKAR, AURKA, MNAT1

Down-regulated or lower (99):
- CDK10 (cyclin dependent kinase 10)
- DNPH1 (2'-deoxynucleoside 5'-phosphate N-hydrolase 1)
- ITGBL1 (integrin subunit beta like 1)
- HBS1L (HBS1 like translational GTPase)
- APOA1 (apolipoprotein A1)
- JADE2 (jade family PHD finger 2)
- BAD (BCL2 associated agonist of cell death)
- EBP (EBP cholestenol delta-isomerase)
- H2BC5 (H2B clustered histone 5)
- HNRNPH2 (heterogeneous nuclear ribonucleoprotein H2)
- RBM6 (RNA binding motif protein 6)
- VAV3 (vav guanine nucleotide exchange factor 3)
- ETF1 (eukaryotic translation termination factor 1)
- IFT74 (intraflagellar transport 74)
- SGF29 (SAGA complex associated factor 29)
- PPAT (phosphoribosyl pyrophosphate amidotransferase)
- DHRS12 (dehydrogenase/reductase 12)
- CD209 (CD209 molecule)
- FXYD7 (FXYD domain containing ion transport regulator 7)
- KRT19P2 (keratin 19 pseudogene 2)
- ACBD3 (acyl-CoA binding domain containing 3)
- MAPKAPK2 (MAPK activated protein kinase 2)
- BIN3-IT1 (BIN3 intronic transcript 1)
- AP3S2 (adaptor related protein complex 3 subunit sigma 2)
- DUSP3 (dual specificity phosphatase 3)
- ZNF148 (zinc finger protein 148)
- DAXX (death domain associated protein)
- ZNF821 (zinc finger protein 821)
- SMNDC1 (survival motor neuron domain containing 1)
- PUS7L (pseudouridine synthase 7 like)
- COPS8 (COP9 signalosome subunit 8)
- CDC42EP1 (CDC42 effector protein 1)
- EYA2 (EYA transcriptional coactivator and phosphatase 2)
- L1CAM (L1 cell adhesion molecule)
- AMDHD2 (amidohydrolase domain containing 2)
- NUS1P3 (NUS1 pseudogene 3)
- CAST (calpastatin)
- CD320 (CD320 molecule)
- GTF2E2 (general transcription factor IIE subunit 2)
- CRYZ (crystallin zeta)
- DLGAP1 (DLG associated protein 1)
- OR7A5 (olfactory receptor family 7 subfamily A member 5)
- CYP51A1 (cytochrome P450 family 51 subfamily A member 1)
- CEP57 (centrosomal protein 57)
- AHR (aryl hydrocarbon receptor)
- CDH6 (cadherin 6)
- DDB1 (damage specific DNA binding protein 1)
- ADAMTS7 (ADAM metallopeptidase with thrombospondin type 1 motif 7)
- DDX3X (DEAD-box helicase 3 X-linked)
- LRRC15 (leucine rich repeat containing 15)
- SKP1 (S-phase kinase associated protein 1)
- CNTN2 (contactin 2)
- NALF2 (NALCN channel auxiliary factor 2)
- DPY19L2P2 (DPY19L2 pseudogene 2)
- STAT5B (signal transducer and activator of transcription 5B)
- CENPS (centromere protein S)
- CAPNS1 (calpain small subunit 1)
- IFT122 (intraflagellar transport 122)
- CDC14B (cell division cycle 14B)
- LINC01565 (long independently transcribed non-coding RNA 1565)
- BCL7A (BAF chromatin remodeling complex subunit BCL7A)
- ARID5B (AT-rich interaction domain 5B)
- COPS7B (COP9 signalosome subunit 7B)
- DNMBP (dynamin binding protein)
- TP53BP1 (tumor protein p53 binding protein 1)
- BCAT1 (branched chain amino acid transaminase 1)
- ARHGEF15 (Rho guanine nucleotide exchange factor 15)
- HS6ST1 (heparan sulfate 6-O-sulfotransferase 1)
- ASS1 (argininosuccinate synthase 1)
- DRD1 (dopamine receptor D1)
- ECEL1 (endothelin converting enzyme like 1)
- DPT (dermatopontin)
- SESN1 (sestrin 1)
- ATP5PO (ATP synthase peripheral stalk subunit OSCP)
- IDUA (alpha-L-iduronidase)
- ANAPC5 (anaphase promoting complex subunit 5)
- L1TD1 (LINE1 type transposase domain containing 1)
- KNOP1 (lysine rich nucleolar protein 1)
- LMF2 (lipase maturation factor 2)
- BAHCC1 (BAH domain and coiled-coil containing 1)
- RECK (reversion inducing cysteine rich protein with kazal motifs)
- KCNB1 (potassium voltage-gated channel subfamily B member 1)
- ITCH (itchy E3 ubiquitin protein ligase)
- NRAS (NRAS proto-oncogene, GTPase)
- CALU (calumenin)
- FZR1 (fizzy and cell division cycle 20 related 1)
- RXYLT1 (ribitol xylosyltransferase 1)
- IPO7 (importin 7)
- KIAA0509
- FRMPD4 (FERM and PDZ domain containing 4)
- AGPAT1 (1-acylglycerol-3-phosphate O-acyltransferase 1)
- NOS3 (nitric oxide synthase 3)
- CLN3 (CLN3 lysosomal/endosomal transmembrane protein, battenin)
- ACAD8 (acyl-CoA dehydrogenase family member 8)
- ADSL (adenylosuccinate lyase)
- KAT2B (lysine acetyltransferase 2B)
- DCAF8 (DDB1 and CUL4 associated factor 8)
- ACACA (acetyl-CoA carboxylase alpha)
- ANGEL2 (angel homolog 2)
